GSE178340 5 V 3 CARFILZOMIB HUMAN
Homo sapiens, Enrichr library RummaGEO DrugPerturbations 2025

Study: GSE178340
Set type: genes differentially expressed after treatment with a drug or compound
Resource: https://rummageo.com/

Up-regulated or higher (10):
- BMP7 (bone morphogenetic protein 7)
- CCNC (cyclin C)
- CLU (clusterin)
- FCRL3 (Fc receptor like 3)
- FTL (ferritin light chain)
- GRIA1 (glutamate ionotropic receptor AMPA type subunit 1)
- MAN1A1 (mannosidase alpha class 1A member 1)
- MEGF10 (multiple EGF like domains 10)
- NSFL1C (NSFL1 cofactor)
- SIAH3 (siah E3 ubiquitin protein ligase family member 3)

Down-regulated or lower (1596):
A4GALT, ABCB10, ABHD17C, ABI1, ABR, ACAA2, ACAP1, ACAP3, ACBD7, ACD, ACER3, ACOD1, ACOT7, ACSS2, ACTL6A, ACTN4, ACTR1B, ACTR2, ADA, ADA2, ADAM10, ADAM15, ADAM8, ADAMTS15, ADCK2,
ADCY1, ADCY6, ADCY8, ADGRV1, ADI1, ADISSP, ADPRH, ADRB2, AFG3L2, AHCY, AHNAK, AK4, AKR1A1, AKT1, AKT3, ALCAM, ALDH18A1, ALDH5A1, ALDH6A1, ALMS1, ALYREF, AMOTL1, ANAPC4, ANKRD10, ANKRD12,
ANKRD18A, ANKRD27, ANKRD33B, ANKRD52, ANLN, ANO6, ANP32A, ANP32B, ANXA11, ANXA4, ANXA5, AP1S2, AP2A1, AP3S1, APEH, APH1A, APLP2, ARAF, ARF5, ARF6, ARHGAP11A, ARHGAP18, ARHGAP19, ARHGAP26, ARHGAP27,
ARHGAP33, ARHGAP6, ARHGDIA, ARHGEF3, ARID1B, ARID3A, ARID3C, ARID5A, ARID5B, ARL4C, ARL6IP1, ARL6IP6, ARNT2, ARSJ, ASF1B, ASPH, ASPM, ATAD2, ATAD2B, ATAD3B, ATAD5, ATL3, ATN1, ATP13A3, ATP1A4,
ATP1B3, ATP2A3, ATP5F1A, ATP5F1B, ATP5F1D, ATP5MC3, ATP5MK, ATP8A1, ATP8B2, ATPAF1, ATXN1, AURKB, AUTS2, AXIN1, AXIN2, AZIN2, B3GLCT, B4GALT2, BAG1, BAIAP2L1, BARD1, BASP1, BCAP29, BCL11A, BCL2L1,
BCL7C, BCL9L, BCR, BDH1, BIRC5, BLM, BMAL2, BMP1, BMP6, BMP8A, BMP8B, BNIP3, BRCA1, BRCA2, BRD3, BRI3BP, BRIP1, BSG, BSPRY, BTBD3, BTG1, BTG2, BTG3, BTK, BUB1,
BUB1B, BUB3, BUD13, C12orf75, C19orf25, C1orf174, C1orf198, C1orf226, C21orf58, C21orf91, C22orf39, C3orf70, C4orf46, C9orf40, CA2, CABIN1, CABLES2, CADM1, CADPS2, CALHM2, CALM1, CALM2, CALM3, CALU, CAMK1D,
CAMK2D, CAMK4, CAPRIN1, CARD11, CARHSP1, CARMIL1, CARMIL2, CASP10, CASP2, CASP8AP2, CAV1, CAV2, CBFB, CBL, CBLN2, CBX3, CBX5, CCDC134, CCDC138, CCDC14, CCDC149, CCDC34, CCDC71L, CCKBR, CCL3,
CCM2, CCNA2, CCNB1, CCNB2, CCND2, CCND3, CCNE1, CCNF, CCNI, CCP110, CCR1, CCSAP, CD109, CD151, CD28, CD320, CD34, CD44, CD48, CD58, CD59, CD70, CD9, CDC20, CDC25A,
CDC42BPA, CDC42BPG, CDC45, CDC6, CDC7, CDCA2, CDCA5, CDCA7, CDCA7L, CDCA8, CDH2, CDIP1, CDK1, CDK14, CDK2, CDK4, CDK5RAP2, CDT1, CDV3, CELF2, CENPB, CENPE, CENPF, CENPH, CENPI,
CENPK, CENPL, CENPN, CENPO, CENPP, CENPQ, CENPU, CEP152, CEP192, CEP72, CEP78, CFH, CHAF1A, CHAF1B, CHD4, CHD7, CHDH, CHEK1, CHMP4B, CHRNA5, CHST12, CHST14, CHSY1, CHTF18, CIAO2A,
CIITA, CIP2A, CIRBP, CITED2, CKAP2, CKAP4, CKAP5, CKLF, CKS2, CLCN5, CLEC4C, CLIC1, CLN6, CLPTM1L, CLSPN, CLSTN1, CMIP, CMTM4, CMTM6, CNFN, CNN2, CNTN1, COL25A1, COL4A4, COLGALT1,
COMMD3-BMI1, COMMD4, COPRS, CORO1A, CORO1C, COTL1, COX8A, CPAP, CPNE2, CPSF4, CPT1A, CREB3L4, CREG1, CRIM1, CRTAC1, CS, CSE1L, CSF2RB, CSK, CSNK1E, CSRP1, CST3, CSTB, CTBP1, CTC1,
CTDSP2, CTDSPL, CTDSPL2, CTHRC1, CTPS2, CTSC, CX3CR1, CXCL10, CXXC1, CXXC5, CYBA, CYCS, CYTH3, DAB2, DAPK1, DARS2, DAXX, DCAF15, DCBLD1, DCBLD2, DCK, DCP2, DCPS, DCST1, DCTPP1,
DDAH1, DDB2, DDOST, DDX46, DDX6, DEK, DENND11, DENND2B, DENND3, DEPDC1, DEPDC1B, DEPDC5, DEPTOR, DERL3, DGCR8, DGKH, DGKZ, DHCR24, DHFR, DHX33, DHX9, DIAPH3, DIP2A, DIPK2A, DIS3L,
DISC1, DLG5, DLGAP5, DMXL2, DNA2, DNAJC10, DNAJC13, DNAJC9, DNMT1, DOCK4, DONSON, DOT1L, DPEP2, DPEP3, DPF3, DPY19L1, DPY19L3, DPYSL2, DSCAM, DSCC1, DSEL, DSPP, DTL, DUS1L, DUS4L-BCAP29,
DUSP4, DUSP6, DUSP7, DUT, DVL2, DYNC2I2, E2F1, E2F2, E2F7, E2F8, ECI1, ECT2, EDEM1, EED, EFHD2, EGLN2, EHD4, EHMT1, EHMT2, EI24, EIF1AX, EIF4A2, EIF4EBP2, ELAVL1, ELFN2,
EMB, EMID1, EMILIN1, EMP2, ENO2, EOGT, EPB41L1, EPB41L2, ERCC6L, ERI1, ERICH3, ERMP1, ERO1A, ESCO2, ESPL1, ESRP1, ESYT2, ETF1, ETS1, ETV6, EXO1, EXOSC9, EZH2, F11R, FA2H,
FAABTP, FAM107B, FAM111A, FAM111B, FAM161A, FAM20B, FAM234B, FAM76B, FAM78A, FANCA, FANCB, FANCC, FANCE, FANCG, FANCI, FAR1, FARP1, FAT1, FBH1, FBL, FBXL6, FBXO5, FCHSD2, FEM1B, FEN1,
FEZF1, FGF13, FIGNL1, FIRRM, FKBP1A, FKBP5, FLOT2, FLVCR1, FN1, FN3KRP, FNIP2, FOXJ2, FOXM1, FOXO3, FOXP1, FOXP4, FOXRED1, FOXRED2, FRMD6, FRMD8, FUS, FZD1, FZD4, FZD6, GALK1,
GALNT1, GALNT15, GANAB, GART, GAS2, GAS6, GATD1, GEN1, GET3, GFI1, GFPT1, GGA2, GGCT, GGH, GINM1, GINS1, GINS2, GINS3, GINS4, GJB2, GJD3, GLB1, GLCCI1, GLCE, GLDC,
GLI3, GLMP, GLUL, GLYAT, GMFG, GMNN, GMPPB, GMPS, GNAI1, GNAZ, GNB2, GNB5, GNG7, GNL2, GNPDA1, GOLPH3, GOLT1B, GPAA1, GPAT2, GPATCH11, GPC1, GPC4, GPD1L, GPRC5D, GPRIN1,
GPRIN3, GPX4, GRIK4, GRK2, GRM3, GRN, GSTCD, GTF2A1, GTPBP1, GTSE1, GXYLT1, GYG1, H1-10, H2AX, H2AZ1, H2AZ2, H3-3B, H3C13, H3C7, HACD2, HACD3, HACE1, HADH, HAGHL, HASPIN,
HAT1, HAUS2, HAUS5, HBD, HBEGF, HCFC1, HDAC1, HDAC5, HDGF, HDHD5, HEATR5B, HELLS, HEMGN, HES6, HEYL, HIPK1, HJURP, HLA-DRA, HLA-DRB1, HLA-DRB3, HLA-E, HLTF, HMCES, HMG20B, HMGB1,
HMGB2, HMGB3, HMGN1, HMGN2, HMGXB4, HMSD, HMX3, HNRNPA0, HNRNPA2B1, HNRNPA3, HNRNPAB, HNRNPD, HNRNPF, HNRNPK, HNRNPL, HNRNPR, HNRNPUL1, HOOK1, HPCAL1, HPRT1, HPSE, HRH2, HS2ST1, HYAL2, ICMT,
ID2, IDH3A, IGF1, IGF1R, IGF2BP2, IGFBP7, IGSF8, IKBKE, IL11, IL16, IL4R, IL6R, IL6ST, ILK, IMPA2, IMPDH1, INCENP, INIP, INPP5D, INPP5F, INPPL1, INSR, INTS7, IPO5, IPO9,
IQGAP2, IQGAP3, IRAG2, IRF2BP2, IRF2BPL, IRF4, IRS1, ISG20L2, ISOC1, ITGA4, ITGA6, ITGA8, ITGB3BP, ITGB4, ITGB5, ITGB8, ITM2A, ITM2C, ITPKB, ITPR3, ITPRID2, ITPRIPL1, ITSN1, IVNS1ABP, JADE1,
JAK1, JAZF1, JCHAIN, JPT2, JUND, JUP, KANK2, KCNA3, KCNH8, KCNQ1, KCNQ3, KCTD3, KDELR2, KDM1A, KHK, KHSRP, KIAA0930, KIAA1549L, KIF11, KIF14, KIF15, KIF18A, KIF18B, KIF1C, KIF20A,
KIF20B, KIF22, KIF23, KIF24, KIF2C, KIF3C, KIFBP, KIFC1, KIFC2, KLF11, KLF16, KLHDC3, KLHL5, KMT5C, KNL1, KNTC1, KPNA2, KREMEN1, LAMA5, LAMP1, LAMP5, LAPTM5, LARGE1, LAX1, LDHA,
LEF1, LEMD3, LGI2, LGR4, LHFPL6, LIMA1, LIN9, LLGL1, LLGL2, LMAN2, LMF2, LMNB1, LMNB2, LMO4, LMO7, LMTK1, LNPEP, LONP1, LPCAT1, LPCAT4, LPGAT1, LPIN2, LRIF1, LRIG1, LRIG3,
LRP5, LRRC14, LRRC20, LRRC45, LRRC8C, LRRN1, LRWD1, LSM11, LSM3, LSM4, LSR, LUZP1, LY86, LYPD6, LZTS3, MACC1, MAD2L1, MAD2L2, MAGEA1, MAL2, MAN1C1, MAN2A1, MANBA, MAP2K6, MAP3K20,
MAP3K21, MAP4K2, MAP4K4, MAPK1, MAPK13, MAPK1IP1L, MAPK3, MAPK9, MAPKAPK3, MARCHF6, MARCKS, MASTL, MAZ, MBNL3, MBOAT7, MCC, MCM10, MCM3, MCM4, MCM5, MCM6, MCM7, MCM8, MCMBP, MCUB,
MDC1, MDFIC, MDH1, MEA1, MED13L, MEF2C, MEI1, MELK, MEX3B, MEX3D, MFHAS1, MFSD6, MGAT4A, MGAT5, MIMS1, MIS18A, MKI67, MLANA, MLEC, MLLT1, MMD, MMS22L, MOB1A, MOGAT1, MPND,
MPP3, MRE11, MRGBP, MRPS6, MRTFB, MSH2, MSH6, MSI2, MSL1, MTA2, MTARC1, MTCL1, MTCL2, MTF2, MTFP1, MTFR2, MTHFD1, MTMR10, MTMR12, MTMR4, MTR, MTUS1, MUSK, MXRA7, MYB,
MYBL2, MYH10, MYL12A, MYL12B, MYL6, MYO19, MYO1D, MYO1E, MYO5B, MYO5C, MZT2B, N4BP2, NAB1, NADK2, NAGLU, NALCN, NAMPT, NASP, NATD1, NAV1, NAV2, NCAPD2, NCAPD3, NCAPG, NCAPG2,
NCAPH, NCAPH2, NDC1, NDNF, NDOR1, NDRG2, NDUFB6, NDUFS3, NDUFV2, NEGR1, NEK2, NEMP1, NEO1, NETO2, NEU3, NEURL1, NFATC2IP, NFE2L3, NFKB1, NHERF2, NHLRC3, NHSL1, NIN, NIPA1, NLGN4X,
NME2, NME4, NNT, NONO, NPHP4, NPNT, NPR2, NR3C1, NR3C2, NRAS, NREP, NRG3, NRTN, NSD2, NSMF, NT5DC2, NTAN1, NTM, NTRK3, NUAK1, NUCKS1, NUDT21, NUDT8, NUF2, NUP107,
NUP155, NUP160, NUP188, NUP205, NUP50, NUP93, NUSAP1, ODF2, OGFRL1, OPA3, OR1C1, ORAI2, ORC6, OSBPL1A, OSBPL8, OSTC, OTULINL, OXCT1, P2RY10, PABIR2, PABPN1, PAFAH1B3, PAICS, PALM2AKAP2, PAQR4,
PAQR8, PARD3, PARD3B, PARP1, PARP8, PARVB, PAXIP1, PBK, PBX3, PBXIP1, PCBP4, PCDH1, PCLAF, PCM1, PCNA, PCP4, PDE3B, PDE4DIP, PDE5A, PDIA4, PDIA6, PDK3, PDLIM1, PDPK1, PDS5B,
PDXK, PEA15, PEG10, PELP1, PER2, PERP, PFKL, PGAM4, PGBD5, PGGHG, PGP, PGRMC2, PHACTR2, PHF10, PHF13, PHF19, PHF2, PHLDA1, PHLDB3, PHLPP1, PI4K2B, PIDD1, PIGK, PIGN, PIGQ,
PIGX, PIP4K2B, PITX1, PKMYT1, PKN1, PKP4, PLCB3, PLCG1, PLCXD1, PLEKHJ1, PLEKHO1, PLK1, PLK2, PLK4, PLP2, PLSCR4, PLXDC2, PLXNA1, PLXNC1, PM20D2, PMEPA1, PMVK, PNMA8A, PODXL, POGLUT2,
POGLUT3, POLA1, POLA2, POLD1, POLD3, POLE, POLE3, POLR1A, POLR2D, POLR3K, POMK, PON2, POP5, POPDC1, POTEF, PPDPF, PPIA, PPIF, PPM1G, PPP1CA, PPP1CC, PPP1R16B, PPP2R3B, PRADC1, PRC1,
PRDM5, PRDX4, PRELID2, PRG2, PRKAR2B, PRKCA, PRKCSH, PRKD2, PRKD3, PRKDC, PRPF4, PRPS2, PRR12, PRR14, PRRC2B, PRRT3, PRRT4, PRSS16, PSIP1, PSMC3IP, PSTPIP2, PTBP1, PTBP3, PTGR3, PTK2B,
PTMA, PTPN12, PTPN18, PTPN3, PTPN7, PTPRD, PTPRG, PUSL1, PXMP2, QPCT, RAB11FIP1, RAB11FIP3, RAB11FIP4, RAB15, RAB27A, RAB27B, RAB33B, RAB36, RAB3B, RAB3IP, RABL6, RACGAP1, RAD18, RAD21, RAD51,
RAD51AP1, RAD51D, RAD54B, RAD54L, RALGPS1, RALGPS2, RALY, RANBP1, RAP1B, RAPGEF2, RAPGEF5, RAPH1, RASAL2, RASGRP3, RASSF4, RAVER2, RB1, RBBP4, RBBP7, RBBP8, RBL1, RBM10, RBM8A, RCAN2, RCAN3,
RCBTB2, RCC1, RCC2, RCSD1, RECQL, RECQL4, REEP1, REEP3, REEP4, REEP5, RELL1, RFC2, RFC3, RFC4, RFC5, RFWD3, RGS1, RGS2, RHBDF2, RHOBTB2, RHOBTB3, RHOT2, RHPN1, RHPN2, RMI1,
RMI2, RNASEH2A, RNASEH2B, RNF138, RNF26, RPA3, RPL39L, RPS6KA3, RPS6KA4, RPS6KB2, RRAD, RRBP1, RRM1, RRM2, RRM2B, RRP7A, RTKN2, RUBCN, RUSC1, S100A11, S100A9, SAC3D1, SACK1D, SACS, SAE1,
SAMD1, SAMHD1, SAP130, SAPCD2, SBF1, SCAMP4, SCAMP5, SCARB2, SCD5, SCML1, SCN9A, SCRIB, SDF2L1, SEC14L2, SEL1L, SELENON, SELPLG, SEMA4A, SEMA5A, SENP1, SEPHS1, SEPTIN10, SEPTIN11, SEPTIN2, SEPTIN6,
SEPTIN8, SERPINE3, SESN1, SESTD1, SET, SETBP1, SF3B3, SF3B4, SFMBT2, SFT2D2, SFXN1, SFXN2, SGCB, SGK1, SGK3, SGO2, SH3BP1, SH3D19, SH3KBP1, SH3PXD2A, SHCBP1, SHISA5, SHMT1, SHTN1, SIGMAR1,
SIMC1, SIPA1L2, SIPA1L3, SIRT1, SKA1, SKA2, SKA3, SKI, SLAIN1, SLAMF7, SLBP, SLC12A2, SLC16A7, SLC19A1, SLC1A4, SLC20A1, SLC25A1, SLC25A10, SLC25A15, SLC25A21, SLC25A39, SLC25A4, SLC25A5, SLC27A2, SLC29A1,
SLC2A1, SLC2A4RG, SLC31A1, SLC35B2, SLC35F1, SLC37A4, SLC38A5, SLC39A14, SLC39A8, SLC44A1, SLC4A2, SLC71A2, SLCO4A1, SLF1, SLF2, SLFN11, SLFN13, SMAD6, SMARCA4, SMARCB1, SMARCC1, SMARCD1, SMC1A, SMC3, SMC4,
SMC6, SMIM14, SMOC1, SMTN, SMYD2, SNRNP200, SNRNP25, SNRPB, SNRPE, SNTB2, SNX20, SNX25, SNX5, SNX8, SOAT2, SORL1, SORT1, SOWAHA, SOWAHC, SOX12, SOX2, SP3, SP4, SPAG5, SPARC,
SPATA13, SPATS2L, SPC24, SPC25, SPCS1, SPCS2, SPCS3, SPIDR, SPIN4, SPINT1, SPINT2, SPNS1, SPPL2B, SPRED1, SPRED2, SPTBN1, SPTBN2, SPTSSA, SRC, SREBF2, SRGAP2B, SRP9, SRSF1, SRSF10, SRSF3,
SRSF7, SSBP2, SSH3, SSR3, SSRP1, SSX2IP, ST14, ST3GAL5, ST3GAL6, ST6GAL1, ST8SIA2, ST8SIA4, STARD9, STAT1, STAT5B, STAU2, STIL, STIM2, STK17B, STK24, STK32C, STK38L, STK39, STK4, STMN1,
STOX1, STPG3, STRBP, STS, STT3B, SUB1, SUCLG2, SUGP2, SULF1, SUMO2, SUN1, SUN2, SUV39H1, SUV39H2, SUZ12, SVBP, SVIP, SYK, SYNCRIP, SYNE3, SYNGAP1, SYNGR2, SYNM, SYPL1, SZRD1,
TACC1, TACC3, TAF15, TAF4, TAF9B, TAPBP, TARBP1, TASOR, TBC1D10A, TBC1D10B, TBC1D2B, TBC1D5, TBC1D9, TBC1D9B, TBCD, TBL1XR1, TCAF1, TCF12, TCF19, TCF7L1, TCF7L2, TCFL5, TCIRG1, TCOF1, TEAD1,
TEAD4, TEC, TEDC2, TELO2, TENT5C, TET1, TEX15, TEX30, TEX9, TFDP1, TFRC, TGFBR2, TGFBR3, THOC6, TIAM1, TICRR, TIMELESS, TIMP2, TIPIN, TJP1, TJP2, TK1, TK2, TKTL1, TLE4,
TLR7, TMA7, TMC8, TMCC3, TMED8, TMEM106C, TMEM109, TMEM117, TMEM121B, TMEM150C, TMEM164, TMEM170B, TMEM184B, TMEM255B, TMEM258, TMEM97, TMEM98, TMOD1, TMPO, TMPRSS15, TMSB10, TMSB15B, TMSB4X, TMTC4, TMX1,
TMX4, TNFAIP3, TNFAIP8, TNFRSF1B, TNFRSF21, TNPO2, TONSL, TOP2A, TOP3A, TOP6BL, TOPBP1, TOR1AIP1, TOR3A, TP53, TP53I11, TP53INP1, TP73, TPI1, TPM4, TPRN, TPST2, TPX2, TRA2B, TRAM2, TRERF1,
TRIM28, TRIM6-TRIM34, TRIM65, TRIO, TRIOBP, TRIP10, TRIP13, TSEN54, TSHZ1, TSPAN3, TSPAN33, TSPAN5, TSPAN7, TSPO, TTC3, TTC7A, TTF2, TTK, TTL, TTLL12, TTPAL, TUBA1B, TUBB, TUFT1, TWSG1,
TXK, TXNDC16, TXNDC17, TXNDC5, TYMS, U2AF2, UAP1L1, UBA2, UBAC1, UBALD2, UBE2C, UBE2I, UBE2N, UBE2Q2, UBE2S, UBE2T, UBL4A, UBQLN4, UBTD2, UBTF, UBXN11, UBXN2A, UCK2, UCP2, UGP2,
UGT2B17, UHRF1, UNC119B, UNC13C, UNC93B1, UNG, UPF3A, UQCC2, USF2, USP1, USP13, USP22, USP28, USP37, USP48, UXT, VDAC1, VIM, VOPP1, VPS72, VRK1, VSTM2A, WBP11, WDHD1, WDR1,
WDR76, WDR90, WDTC1, WEE1, WIPF1, WLS, WNT10A, WSB2, WSCD1, WWC1, WWC3, XK, XPO1, XRCC2, XRCC3, XRCC5, XYLT1, YWHAH, YWHAQ, ZBED1, ZBTB18, ZBTB8A, ZCCHC3, ZDHHC12, ZDHHC13,
ZDHHC14, ZDHHC2, ZDHHC20, ZDHHC23, ZDHHC8, ZFP36L2, ZFP91, ZMYND11, ZNF215, ZNF217, ZNF275, ZNF367, ZNF395, ZNF428, ZNF519, ZNF521, ZNF672, ZNF695, ZNF704, ZWILCH, ZWINT
